Mycobacterium tuberculosis_human_monocytes_GSE65517_microbe:225
Homo sapiens, Enrichr library Microbe Perturbations from GEO

Study: GSE65517
Set type: genes differentially expressed after infection
Resource: http://www.ncbi.nlm.nih.gov/geo/

Up-regulated or higher (314):
ATP6V1A, NCF1, DYSF, IL10RB, CSF1R, DOCK8, PSMB10, MNDA, CALM3, ACTB, B2M, RNASET2, PLBD1, NARS1, GLIPR2, CST3, ATP5F1EP2, RPL35A, TPP1, MYL6, NPC2, RPL10A, NCOA4, UQCRHL, LMO2,
WAS, HLA-H, FCER1G, RPS29, MSRB1, FGD2, COPA, GIMAP4, GSTK1, CD74, CAB39, TNFSF13B, RPL13AP20, IFI30, COX6B1, IFNGR1, ATP6AP2, MAT2A, SNX27, AQP9, DARS1, ATP6V1B2, LAP3, ANXA2P1, TRAM1,
RPS17, FPR1, GIMAP1, SLIRP, HCP5, PSMB3, LYSMD2, RPL24, HSPA1A, ATP5F1A, ITGB2, GHITM, CPVL, SUN2, TLR1, SAT1, CYP1B1, HLA-DRB5, ALDH9A1, RPL27, HLA-DMB, IFIT2, EEF2, NCF1C, LCP1,
GIMAP7, ARL6IP5, TMSB10, RPL31, RAB31, TMT1A, HLA-B, RPL30, ZFAND5, RPS4Y1, HLA-G, PRDX1, CASP1, NAGK, HCLS1, CTSB, LGALS1, ARHGDIB, FRAT2, DEFA1B, SELL, RPS25, CYBB, SMAP2, TSPO,
RPL39, RPL13AP5, PLAC8, ANXA2, TYROBP, IFITM2, H4C3, FLJ43681, RACK1, RPS28, CALM2, GBP2, RAB7A, STAT2, SNRPG, RBM47, LSM1, ARPC5, TYMP, MSN, DEFA1, ATP5F1B, RPS13, NFKB1, CYB5B,
LY96, RPL38, RPS20, SCARB2, EPSTI1, PSME1, MS4A6A, NUP62, NUCB1, RPS12, GIMAP8, EFHD2, IRF9, NFE2, PSME2, PLAAT4, CSK, CEBPD, FXYD5, MT2A, PFN1, GBP4, RPL23, SAMD9, WARS1,
NOP10, UBE2L6, EMILIN2, FGD3, PRR13, UQCRBP1, SNHG5, HSPA8, GNB1, COX7C, LDHA, RGS2, TOMM7, FTL, HLA-DRB1, SLC38A2, LYZ, H3P6, SRSF1, TNFSF10, WDFY1, MARCHF7, RPS6, CD14, PSMA4,
DOCK2, FGL2, NUMB, EIF3A, AP1S2, SIGLEC14, RPL6, TMEM59, PPT1, CX3CR1, FOXN2, EIF3L, ATP6V0E1, ZNF106, HAVCR2, RNF149, STAT1, F13A1, OGA, RPS27, VAMP5, IRAK3, OAZ1, FCGR1A, GBP1,
RPLP1, CAP1, IFI16, S100A4, YWHAH, SSH2, COX7A2, DECR1, CHST15, GBP5, VCAN, LIPA, DPYSL2, DNAJA1, MTPN, DEFA3, CNDP2, HLA-DRA, STK4, HLA-F, TAP1, PIK3AP1, RPL21P28, MTMR11, TMBIM6,
RAC2, EEF1A1, HLA-A, RPSAP9, EGR1, MX1, PGD, LAIR1, RPL41, LPXN, BLVRA, GNS, GLRX, SRGN, ACTR3, TLR8, CFL1, AMY1C, RPL26, TNFRSF14, GCA, KCTD12, HBB, BTG1, CALHM6,
ENO1, RNASE2, RAB8B, MIS18BP1, CCND3, ARHGEF3, FAU, RAB10, MAT2B, CAMP, TNFRSF1A, CORO1A, PCMT1, HNRNPD, KPNB1, DUSP3, RPL18, S100A12, LTA4H, SIRPA, DAZAP2, LOC644936, DCAF7, COX4I1, ACSL1,
MYH9, EIF3E, UBB, IFI6, HLA-DPA1, VSIR, WSB1, RPL27A, CYBA, RPL21, RPS16, ARHGEF6, PRKAR1A, HLA-DMA, TXNIP, H3-3A, PARP4, POTEF, FYB1, GDI2, MRPL33, TNFRSF1B, CEACAM8, TMEM170B, LCN2,
UBA52, HBA2, IFITM3, IFNGR2, CCNI, ACTG1, PLCG2, SERPINA1, FCN1, PJA2, CAPZA2, TIMP2, LASP1, MAP3K1

Down-regulated or lower (286):
ABRAXAS1, ABTB1, ADM, AHR, AIRE, AKR1D1, ALOX5AP, ALPP, ANXA2P2, AOC4P, ARHGAP4, ARL16, ARPC3, ATP2B1-AS1, ATP5PO, BCYRN1, BHLHE40, BLOC1S6, BLZF1, BMS1P1, BRI3, BTF3, C21orf58, C2orf69, CCBE1,
CCDC125, CCDC59, CCL3, CCL3L1, CCL3L3, CCNL1, CCR6, CD83, CDAN1, CDKN1A, CEP19, CFAP418, CFAP74, CFD, CHCHD2, CHMP1B, CHP1, CHRNA5, CIRBP, CLIC1, CMKLR2, COA8, COTL1, COX5A, CRCP,
CREB1, CRIP1, CSF2RA, CSRNP1, CXCL2, CXCL8, CXXC5, DAPP1, DDIT4, DDX51, DMC1, DNAJC28, DTWD2, DUSP1, DUSP19, EAF1, EID2B, EIF1, EIF1B, EIF2AK4, EIF4A1, ERAP2, EXO5, FAM177A1, FCAR,
FCER1A, FCGRT, FKBP14, FKTN, FMC1, FOLR3, FOS, FOSB, FTH1, GABPB2, GADD45B, GGA1, GJC1, GOLGA6L6, GPSM3, H3-3B, HACD4, HAUS2, HBEGF, HES4, HIGD2A, HNRNPA1P33, HNRNPU, HSD17B7, HYPK,
ID2, IER3, IER5, IL10, IL17RD, IL18, IL1B, INIP, IRAK1, IRF1, ITCH-IT1, ITIH5, ITPK1-AS1, ITPRIP, JUN, JUND, KCNH6, KLF4, KLF6, LEP, LGALS2, LILRB1, LINC01018, LMOD3, LOC100128288,
LOC100134868, LOC729603, LRRC37BP1, LRRC74BNL, LRRFIP1, LY86, MAGT1, MAP7D1, MARCKS, MBD4, MCM8, MCMDC2, METTL21A, MIDN, MIGA1, MINDY1, MSH3, MYADM, MYLIP, N4BP2, NAAA, NBPF10, NBPF9, NFIL3, NFKBIA,
NFKBIZ, NINJ1, NLRP8, NOP53, NR4A2, NUBPL, NUFIP2, NXT1, OCIAD1, ORC6, OSER1, P4HB, PAXIP1-DT, PCLAF, PDCD4, PDCD7, PDE4C, PLCB2, PLEK, PNPT1, POFUT1, PPA2, PPM1F, PPP1R15A, PPP1R2,
PROK2, PTGR2, QRFPR, RAMP2-AS1, RGCC, RGS1, RHBDL2, RHOG, RIOK3, RIPK2, RN7SL1, RNA18S5, RNA28S5, RNF130, RNU1-3, RNVU1-18, RNVU1-7, ROCK2, RPL15, RPL18A, RPL35, RPL7, RPL7A, RPL7L1, RPLP2,
RPS19, RPS2, RPS3A, RPS4X, RPS5, RPS9, S100A10, S100A6, S100A8, S100A9, SEC11A, SELENOF, SEMA3E, SERTAD1, SERTAD2, SHCBP1, SHROOM4, SLC15A3, SLC16A12, SLC25A5, SLC25A51, SLC25A6, SLC2A3, SLC35E1, SLC44A4,
SLC5A8, SLC71A3P, SLC7A5P2, SNHG15, SNHG6, SNORD3A, SNORD3D, SPI1, SPTLC1, SRSF5, SSTR2, STK17B, STXBP2, SULT1A1, TCAF1, TDP1, TDRD1, TGFBI, TIMP1, TIPARP, TKT, TMEM106A, TMEM17, TMEM176A, TMEM267,
TMEM91, TMSB4X, TNF, TNFAIP3, TPT1, TRIB1, TRIM8, UQCRFS1, USP3, USP49, VIM, XPNPEP3, XRCC2, XTBD1, YBX1, YPEL5, YRDC, ZFAND2A, ZFP36, ZMAT3, ZMIZ1, ZNF14, ZNF223, ZNF394, ZNF430,
ZNF483, ZNF486, ZNF549, ZNF577, ZNF652, ZNF674, ZNF682, ZNF69, ZNF738, ZNF786, ZNF876P
